Organism: Homo sapiens
Source: Enrichr library LINCS L1000 Chem Pert
Set type: genes differentially expressed after treatment with a drug or compound
Resource: https://clue.io/

Up-regulated or higher (139):
- BAZ2B (bromodomain adjacent to zinc finger domain 2B)
- TNFAIP2 (TNF alpha induced protein 2)
- BTG2 (BTG anti-proliferation factor 2)
- ADIRF (adipogenesis regulatory factor)
- GUSBP3 (GUSB pseudogene 3)
- FILIP1L (filamin A interacting protein 1 like)
- MXRA5 (matrix remodeling associated 5)
- ATF3 (activating transcription factor 3)
- C3 (complement C3)
- OPTN (optineurin)
- H2BC5 (H2B clustered histone 5)
- CBLB (Cbl proto-oncogene B)
- LGALS3BP (galectin 3 binding protein)
- MYL9 (myosin light chain 9)
- BLVRB (biliverdin reductase B)
- ABLIM1 (actin binding LIM protein 1)
- SLPI (secretory leukocyte peptidase inhibitor)
- CFD (complement factor D)
- SCD (stearoyl-CoA desaturase)
- SYNE2 (spectrin repeat containing nuclear envelope protein 2)
- TSC22D3 (TSC22 domain family member 3)
- CALB1 (calbindin 1)
- ISG15 (ISG15 ubiquitin like modifier)
- TNS3 (tensin 3)
- NGRN (neugrin, neurite outgrowth associated)
- RARRES1 (retinoic acid receptor responder 1)
- H2AC6 (H2A clustered histone 6)
- RGS2 (regulator of G protein signaling 2)
- NDRG1 (N-myc downstream regulated 1)
- AKR1C3 (aldo-keto reductase family 1 member C3)
- PIK3C2B (phosphatidylinositol-4-phosphate 3-kinase catalytic subunit type 2 beta)
- DHCR24 (24-dehydrocholesterol reductase)
- EPHX1 (epoxide hydrolase 1)
- KYNU (kynureninase)
- GSTM3 (glutathione S-transferase mu 3)
- FGF9 (fibroblast growth factor 9)
- C1RL (complement C1r subcomponent like)
- SAT1 (spermidine/spermine N1-acetyltransferase 1)
- BTG1 (BTG anti-proliferation factor 1)
- METRN (meteorin, glial cell differentiation regulator)
- JUP (junction plakoglobin)
- WFDC2 (WAP four-disulfide core domain 2)
- C1S (complement C1s)
- TRIM29 (tripartite motif containing 29)
- IGFBP3 (insulin like growth factor binding protein 3)
- CFB (complement factor B)
- FOSL2 (FOS like 2, AP-1 transcription factor subunit)
- HCAR3 (hydroxycarboxylic acid receptor 3)
- SPTSSA (serine palmitoyltransferase small subunit A)
- YPEL5 (yippee like 5)
- ITGAV (integrin subunit alpha V)
- CFLAR (CASP8 and FADD like apoptosis regulator)
- HBB (hemoglobin subunit beta)
- GLUL (glutamate-ammonia ligase)
- TRIM22 (tripartite motif containing 22)
- PRAF2 (PRA1 domain family member 2)
- PYCARD (PYD and CARD domain containing)
- EFNA1 (ephrin A1)
- ORAI3 (ORAI calcium release-activated calcium modulator 3)
- STK38L (serine/threonine kinase 38 like)
- SCNN1A (sodium channel epithelial 1 subunit alpha)
- PAK6 (p21 (RAC1) activated kinase 6)
- SELENBP1 (selenium binding protein 1)
- IFITM1 (interferon induced transmembrane protein 1)
- CELF2 (CUGBP Elav-like family member 2)
- CSTA (cystatin A)
- NEBL (nebulette)
- PNRC1 (proline rich nuclear receptor coactivator 1)
- GAA (alpha glucosidase)
- BCL6 (BCL6 transcription repressor)
- KRT6A (keratin 6A)
- ALDH2 (aldehyde dehydrogenase 2 family member)
- BST2 (bone marrow stromal cell antigen 2)
- ACKR3 (atypical chemokine receptor 3)
- DDR1 (discoidin domain receptor tyrosine kinase 1)
- VTCN1 (V-set domain containing T cell activation inhibitor 1)
- STAT3 (signal transducer and activator of transcription 3)
- STS (steroid sulfatase)
- AKR1C1 (aldo-keto reductase family 1 member C1)
- IL1RN (interleukin 1 receptor antagonist)
- KRT4 (keratin 4)
- PPL (periplakin)
- MYO5C (myosin VC)
- CD55 (CD55 molecule (Cromer blood group))
- TM7SF2 (transmembrane 7 superfamily member 2)
- GATA3 (GATA binding protein 3)
- NUPR1 (nuclear protein 1, transcriptional regulator)
- LCN2 (lipocalin 2)
- VPS13B (vacuolar protein sorting 13 homolog B)
- SOD2 (superoxide dismutase 2)
- CLU (clusterin)
- HSPB8 (heat shock protein family B (small) member 8)
- KLHL24 (kelch like family member 24)
- SULT1A1 (sulfotransferase family 1A member 1)
- SYBU (syntabulin)
- RIPOR2 (RHO family interacting cell polarization regulator 2)
- TPM1 (tropomyosin 1)
- ABHD4 (abhydrolase domain containing 4, N-acyl phospholipase B)
- SULF1 (sulfatase 1)
- SLC7A7 (solute carrier family 7 member 7)
- S100A9 (S100 calcium binding protein A9)
- OLR1 (oxidized low density lipoprotein receptor 1)
- EFEMP1 (EGF-like fibulin extracellular matrix protein 1)
- AKR1C2 (aldo-keto reductase family 1 member C2)
- IFI27 (interferon alpha inducible protein 27)
- PDGFD (platelet derived growth factor D)
- TMEM59 (transmembrane protein 59)
- ASPN (asporin)
- SLC1A1 (solute carrier family 1 member 1)
- MINDY1 (MINDY lysine 48 deubiquitinase 1)
- AQP9 (aquaporin 9)
- PDCD4 (programmed cell death 4)
- MATN2 (matrilin 2)
- CP (ceruloplasmin)
- MSRB2 (methionine sulfoxide reductase B2)
- KRT19 (keratin 19)
- KRT8 (keratin 8)
- WDR45 (WD repeat domain 45)
- IL1B (interleukin 1 beta)
- SCPEP1 (serine carboxypeptidase 1)
- PLAAT4 (phospholipase A and acyltransferase 4)
- IDS (iduronate 2-sulfatase)
- TP53I3 (tumor protein p53 inducible protein 3)
- TRIM16 (tripartite motif containing 16)
- RPL39L (ribosomal protein L39 like)
- FBLN1 (fibulin 1)
- TNFSF10 (TNF superfamily member 10)
- CAPN1 (calpain 1)
- C11orf71 (chromosome 11 open reading frame 71)
- GPNMB (glycoprotein nmb)
- CYP4B1 (cytochrome P450 family 4 subfamily B member 1)
- MME (membrane metalloendopeptidase)
- RASSF2 (Ras association domain family member 2)
- BBS1 (Bardet-Biedl syndrome 1)
- ALDH1A1 (aldehyde dehydrogenase 1 family member A1)
- RETREG1 (reticulophagy regulator 1)
- SPINT1 (serine peptidase inhibitor, Kunitz type 1)
- EAPP (E2F associated phosphoprotein)
- MUC1 (mucin 1, cell surface associated)

Down-regulated or lower (144):
PBK, CDC25A, GAL, PCNA, FANCG, ITGB5, AURKB, KIF18B, CDCA3, ZWINT, YKT6, RFC2, ASF1B, BIRC5, NCAPG2, PIMREG, CDC20, TACC3, UBE2S, RFC3, NT5E, BUB1, NUSAP1, ESPL1, CCNB2,
CENPN, CALU, CENPA, CENPU, CCND1, MYBPC1, RAD51AP1, KIF11, ATAD2, VRK1, SLC20A1, LMNB1, CENPF, FOSL1, ETV5, HMMR, SHCBP1, MELK, SPC25, DBF4, CKS1B, IGL, NEK2, MCM6, PARP2,
GINS1, MYBL2, TUBB4B, PHGDH, SEPTIN11, HMGB2, ENC1, DLGAP5, HJURP, TTK, CDCA8, KIF14, ANXA6, SPDL1, CEP55, CDC6, MCM10, UBE2C, RACGAP1, TMPO, EZH2, PTTG1, HSPA8, MCM4, NETO2,
CCNF, MCM7, CDCA4, TUBB3, CDK1, NCAPG, PHLDA2, RANBP1, RRM1, ILF2, PHLDA1, FOXM1, LBR, KIF20A, MCM2, TMEM158, CSE1L, CCNA2, SPRY2, EGR2, NPM3, TOP2A, FBXO5, GTSE1, H2AZ1,
SERPINE2, EXOSC9, LIG1, UAP1, NDC80, TPX2, TUBB6, NCAPH, TYMS, GINS2, IER3, USP1, NPTX2, TMEM97, ASPM, DUSP6, STEAP1, GDF15, APOBEC3B, PLK1, SPRY4, MAD2L1, DNAJC9, NEIL3, ANP32E,
MCM5, HMGA2, RRM2, EIF4EBP1, MAP4K4, TNNT1, MCM3, RUBCNL, CDKN3, NAV3, AKAP12, RFC5, AURKA, DONSON, DTL, STMN1, SMC4, FEN1, SRM

Set: LJP005 MCF10A 24H-PD-0325901-0.37
